Organism: Homo sapiens
Source: Enrichr library LINCS L1000 Chem Pert
Set type: genes differentially expressed after treatment with a drug or compound
Resource: https://clue.io/

Up-regulated or higher (136):
SLC25A36, PHACTR1, SST, HMOX1, CCL20, ALDH5A1, PLPP3, AIF1, CD93, TSPAN7, RNMT, CFD, NUPR1, LRRN3, MDM2, CTSB, PAM, CYBB, ALDH2, IL1R1, MXRA5, ZNF91, SCG2, LAPTM5, FRS2,
ANGPTL2, CERS6, LGALS3BP, IGFBP5, A2M, ZNF264, IGFBP2, H1-2, ITFG1, NOX4, SAT1, GSN, JAM2, IL10RA, GPX3, UCP2, BAALC, CST3, PTGS1, SDC3, TENM4, CD4, WIF1, TMEM45A, IFI27,
ANOS1, FOLR1, LOX, CD99, IGFBP3, SULF1, PDGFRA, TPP1, XIST, STX12, C1orf54, SDC2, HSPB6, CD163, IFI6, IKZF1, ATP2B1, COLEC12, NDRG1, GPNMB, PLPPR4, GAP43, TWIST1, ERBB4, SESN1,
MXRA7, LGALS3, GPR183, STXBP6, PDZD2, HLA-DQA1, MIR9-1HG, TENT5A, MME, CPE, SCD, VSIG4, RNASET2, PTN, CTSK, ME1, CKB, GPM6B, ACKR3, YTHDF1, COMT, RAMP1, ECM1, AP3S1, PRKAR2B,
TNS1, MMD, EPHX1, SERPINF1, ATG12, TSC22D3, SPARCL1, GAS7, DEFB1, GPM6A, PTPRC, CCR1, PLEKHB2, AP1S2, CCL8, SELENOP, ZBTB43, APPBP2, GPRC5B, LST1, ITGAM, BCAT1, CTSZ, ZNF331, PRAME,
ITGAV, NCAM1, RGCC, TIMP3, MECOM, PDIA3, GABARAPL1, SSPN, COL11A1, MN1, F13A1

Down-regulated or lower (96):
DUSP6, CCNF, IMPA2, CDC6, SORBS2, RGS2, EZH2, JADE2, MUC5B, AQP3, FANCI, MTHFD2, HMGB2, MKI67, CEP55, UBE2S, CEACAM1, TUBB, KIF20A, SERPINE2, HOXA5, COTL1, MCM5, KRT15, HSPA8,
ALCAM, ADGRG2, DDIT4, CADPS2, PCNA, RRM2, CDK1, NET1, HMGB3, CDC25B, CARD10, VIM, TOP2A, AMIGO2, BAZ1A, CMAHP, SMC4, ATF5, MCM3, CDC25A, DPYSL2, JCHAIN, SLC27A2, NOP56, LMNB1,
CKS2, CD24, RFC3, TPX2, CCNA2, TM4SF1, PRC1, TDP1, POLE2, NPY1R, VRK1, DLC1, PLK1, TUBB4B, ODC1, HOXC6, UBE2C, SUV39H1, MCM4, ANP32B, TST, AZGP1, NETO2, SRSF7, CCND1,
GCH1, MCM7, VOPP1, CSE1L, CCNB2, PLEKHJ1, PSMG1, FEN1, MGP, CDC20, GINS2, S100P, MAP7, SERPINB5, BLMH, DUSP5, USP1, AURKA, CENPA, MYC, AKAP1

Set: LJP006 MCF10A 24H-PHA-793887-10
